CPC019 VCAP 24H-BRD-K68690198-10.0
Homo sapiens, Enrichr library LINCS L1000 Chem Pert

Set type: genes differentially expressed after treatment with a drug or compound
Resource: https://clue.io/

Up-regulated or higher (13):
- CRHR2 (corticotropin releasing hormone receptor 2)
- CASP10 (caspase 10)
- ATP6V0E1 (ATPase H+ transporting V0 subunit e1)
- ABCA5 (ATP binding cassette subfamily A member 5)
- ASPH (aspartate beta-hydroxylase)
- ALDH6A1 (aldehyde dehydrogenase 6 family member A1)
- BATF (basic leucine zipper ATF-like transcription factor)
- ZNF91 (zinc finger protein 91)
- CHCHD7 (coiled-coil-helix-coiled-coil-helix domain containing 7)
- BNC2 (basonuclin zinc finger protein 2)
- DSG2 (desmoglein 2)
- GABRA4 (gamma-aminobutyric acid type A receptor subunit alpha4)
- FGA (fibrinogen alpha chain)

Down-regulated or lower (28):
CHEK1, ARHGAP11A, DYRK1B, BCL6, BICD2, CACYBP, DBP, IQGAP1, FMO2, XK, ERG, DLEC1, PROM1, APOOL, ANAPC5, ID4, COPS7B, ANKRD12, CAPN10, KCND3, APBA1, TCP10L, DDX28, ANK1, IL17RC,
H2BC8, MVB12B, DDX19A
